Organism: Homo sapiens
Source: Harmonizome dataset NIBR DRUG-seq U2OS MoA Box Gene Expression Profiles
Set type: drug perturbation
Association: gene-drug perturbation associations by differential expression of gene following drug perturbation
Measurement: gene expression by RNA-seq

Increased expression (1):
RPL34

Decreased expression (4):
WWP2, REPS1, RBP1, DERPC

Gene set: BD-83-UC82_0.01uM
Dose=0.01uM, 7-((R)-2-((1S,2S)-2-(benzyloxy)cyclopentylamino)-1-hydroxyethyl)-4-hydroxybenzo[d]thiazol-2(3H)-one, ADRB2 gene stimulator;ADRB2 agonist targeting ADRB1, ADRB2 (Novartis, 11647002)
Link: https://pubchem.ncbi.nlm.nih.gov/compound/11647002
